# Allyl Alcohol-25 mg/kg in Saline-Rat-Bone marrow-1d

Organism: Rattus norvegicus
Source: Enrichr library DrugMatrix
Set type: genes differentially expressed in rat or human cells and tissues after a compound
Resource: https://ntp.niehs.nih.gov/drugmatrix/

Up-regulated or higher (288):
Abcb6, Abhd8, Acaa2, Acsl4, Acta2, Acyp1, Adam15, Adora3, Agpat1, Ahcy, Akt1, Alox15, Alox5ap, Ankrd10, Anp32a, Anxa1, Ap1s2, Arap1, Arf4, Arf5, Arhgap27, Arhgap4, Arhgap45, Arhgdib, Arl5c,
Arpc1b, Arrb2, Arrdc1, Asic3, Atp5mc2, Atp6ap2, Atp6v0b, Atp6v1a, B3GNT1, Baat, Blk, Bpgm, Bri3, Bst1, Bud23, Bzw1, C1qbp, C5ar1, Ca2, Ca3, Calm2, Canx, Capg, Casp2, Ccl6,
Cd36, Cd37, Cd44, Cd53, Cd74, Cdc25b, Cdc50a, Cdc5l, Cdipt, Cdkn2c, Ceacam1, Cebpd, Cenpt, Cep85, Cfl1, Chd3, Chst12, Cln6, Copb2, Cotl1, Cox14, Cox5a, Cpne3, Creb1, Ctss,
Cul5, Cwc25, Cxxc5, Cyb561a3, Ddx39a, Ddx42, Dennd4b, Dgat2, Dstn, Dusp7, Dynll1, Egln1, Elp2, Fastkd2, Fbxl5, Fcmr, Fcnb, Fech, Fip1l1, Fkbp1a, Fmnl1, Foxa3, Fth1, G0s2, G6pd,
Gabarap, Gbe1, Gdi2, Git2, Gmfg, Gpbp1, Gpsm3, Grn, Grpr, Gsta2, H1f0, H2ax, Hck, Hip1r, Hmga2, Hmgb2, Hnrnpm, Hopx, Hp, Hspa2, Hspa8, Hypk, Ibsp, Icam2, Id1,
Id2, Ier2, Ifit1, Ifngr1, Ifngr2, Il16, Il1b, Itpa, Ivns1abp, Jchain, Lamp1, Laptm5, Larp7, Lbr, Lcn2, Ldha, Lgals3, Lilrb4, Lmo4, LOC366772, LOC685548, Lrg1, Lrpap1, Lsp1, Lyz2,
Macroh2a1, Map4k2, Mknk1, Mrps5, Msl1, Msl2, Mta2, Mtpn, Myadm, Myo9b, Ndel1, Nedd8, Nek9, Cbfb, Nherf1, Nkg7, Nlgn2, Nme2, Numb, Osbpl9, Ostf1, P4hb, Pacsin2, Papola, Pcsk7,
Pdia3, Pdia4, Pgam1, Pgap6, Pglyrp1, Phf2, Pilrb2l2, Pitpna, Pitpnm1, Pkn1, Plbd1, Pld2, Polr2g, Popdc2, Ppp1cb, Ppp1r18, Ppp2r1b, Ppp3r1, Ppp4r1, Prodh1, Prps1, Prr13, Psmd11, Psme1, Psme4,
Ptpn6, Ptpn7, Ptprc, Pts, Rab27a, Rab4b, Rack1, Rai14, Rbbp7, Rgs19, Rgs2, Rhog, Rmi1, Rnaset2, Rnpep, Rpia, Rpl12, Rpl21, Rps17, Rps3a, RT1-DMb, Scarb1, Sdcbp, Selenbp1, Septin1,
Septin9, Serp1, Sert1, Sfpq, Sgta, Sh2d3c, Sh3bgrl3, Shmt2, Sirt7, Skap2, Slc16a3, Slc4a1, Slc7a9, Slco4a1, Smad4, Smad5, Smpdl3a, Sp110, Spcs3, Sqor, Srgn, Srrm1, Srrm2, Stap1, Stmn1,
Stradb, Swi5, Syk, Taldo1, Tfrc, Tmcc2, Tmed10, Tmed7, Tmed9, Tmem50a, Tnfsf13, Tnip1, Top1, Tpt1, Tsc22d4, Tsen34, Txn1, Txnip, Tyrobp, Ube2r2, Ubl3, Ubr7, Ucp2, Unc93b1, Uqcrh,
Urod, Usp3, Usp33, Vdac2, Vim, Vps25, Vsir, Wdr1, Xpo7, Ybx3, Ypel3, Zc3h10, Zfp36

Down-regulated or lower (312):
ARD1, Sdhb, Tprg1l, Rfc3, Rpl23, Npm1, Amfr, Rbbp6, Hmgn1, Cnppd1, Zbtb7a, Scmh1, Ccna2, Ctla2a, Rpl10a, Cirsr, Nup153, Rasa3, Ptpn18, Ndufs7, Ctdsp1, Cdh1, Lsm14a, Prdx2, Ifrd2,
Akr1a1, Nxt1, Lrwd1, Sae1, Fbl, Rexo2, Ddx1, Ptpn11, Rnf19a, Rrm1, Cnot8, Zfc3h1, Cul3, Ccdc47, Ppa1, Psmd13, Tmem14c, Rpl10, Mrps25, Son, Rps8, Ankmy2, Abcf2, Tln1, Hprt1,
Plac8, Psma5, Slc66a2, Pus1, Tns1, Atp5f1c, Kmt5a, Gata1, Fgl2, Lcp1, Fam89b, Pcna, Mki67, Yrdc, Guk1, Rbm3, F5, Pcolce, Ttyh3, Slpi, Atp5mc3, Scoc, Anp32e, Lyl1, Dhrs11,
Nap1l1, Btf3, Arpc1a, Chd4, Mpp1, Espl1, Dazap1, Tacc3, Cox7a2l, Mybl2, Vps51, Ythdf1, Notch2, Pecr, Hectd1, Ndufb11, Mrpl28, Hal, Clk3, Tjap1, Bysl, Rps20, Marchf6, Tmem147, Nop53,
Tomm22, C18h18orf32, Cpeb4, Babam1, Tcf19, Rpp30, Eef1e1, Hdac1, Gda, Rfc2, Kifc1, Atp2b1, Anapc11, Snrpb, Slu7, Eif2s1, Ccne1, Ptprj, Tnc, Pan3, Rpl29, Bola3, Nptxr, Hadhb, Tubb4b,
Gpnmb, Larp4b, Prph, Atp5mf, Actl6a, Trak2, Cdc45, Carhsp1, H2az2, Plcg1, Col1a1, Eif5, Pcbp1, Memo1, Uxt, Ewsr1, St3gal5, Anapc15, Bcas2, Isca1, Cisd1, Cnot9, Timm17b, Cic, Atp6v1c1,
Cycs, Gclm, Myh9, Stmp1, Dohh, Tpcn1, Atp5mc1, Mrto4, Dot1l, Zfhx4, Trappc1, Sertad1, Rps11, Ran, Churc1, Afg3l2, Phb2, Dek, Rsad2, Tmem43, Ptpa, Mrps12, Polr2f, Mpc1, Ipo7,
Rpl6, Hspa5, Kgd4, Puf60, Hipk1, Wdr83os, Slc7a7, Prr14, Ndufb8, Syvn1, Dars1, Atad2, Dut, Dnajc9, Hmbs, Selenof, Gapvd1, C1qc, Lsm5, Eef1b2, RT1-Da, Prf1, C17h6orf62-ps1, Psma2, Mmp14,
Prdx1, Rps15, Psma1, Septin5, Uba3, Mrps35, Rps19, Fam117a, Psmd4, Lig1, Dnase1l3, Triobp, Lgals3bp, Mrpl16, Fen1, Kcnn4, Emb, Immt, Vwf, Psmb7, Nup210, Atp5f1d, Npy, Ppp1r9b, Zfp36l1,
Creg1, Dusp2, Diaph1, Sparc, Arl15, Ctsh, Manbal, Cavin2, Rab6a, Ciao2a, Smarce1, Zeb1, Adra1b, Tcp1, Ube2b, Mtch2, Kel, Maf1, Zmat2, Ikzf5, Rpl32, Minpp1, Clta, Khk, Thoc5,
Ncapd2, Cxcl12, Rmnd5a, Abcb10, Reln, Gypc, Eif3g, Cbln2, Snw1, Atg101, Pnp, Cnn2, Anapc5, Eif4e2, Dhrs1, Clic2, Ube2l6, Rps6, Ypel4, Hbs1l, Atp5f1a, Kdelr1, Alad, Fam120a, Nudt21,
Nedd4, Kat2b, Tbca, Fermt3, Mrpl53, Bnip3l, Trrap, Ap2m1, Polr2c, Nmnat3, Mrpl43, Usp7, Cops4, Optn, Zfyve21, Clp1, Tmem256, Pacc1, Cox7b, Fcna, Mier1, Incenp, Hspe1, Smco4, Emc6,
Fbxo7, Kntc1, Rraga, Mrfap1, Tmpo, Furin, Igfbp5, Prc1, Emc3, Il12a, Psmc4, Exoc3l4
